# VN1R2 knockdown 96h A375

Organism: Homo sapiens
Source: Enrichr library L1000 Kinase and GPCR Perturbations
Set type: genes differentially expressed after knockdown, knockout, mutation or overexpression of the named gene
Resource: https://clue.io/

Up-regulated or higher (300):
ABL1, ACSS3, ADGRG3, AICDA, AIRIM, ANK3, ANKMY1, ARFGEF2, ARID5B, B9D2, BEST1, BRCC3, BRSK2, C22orf31, C2CD2, C3orf36, C5, CACFD1, CAMK1D, CARF, CBR4, CC2D1A, CCNJL, CCR7, CDH4,
CDH7, CDKL5, CEP41, CEP70, CHPF, CLDN8, CNGB1, CNOT3, COPS7A, CTSG, CYP2A7P1, CYRIA, DAG1, DBF4B, DCUN1D1, DGCR5, DLG3, DLGAP1, DLGAP2, DLGAP4, DNAH2, DNAJB14, DRICH1, DTWD1, DUSP21,
DYM, DYNLRB1, DYRK1B, EEF1AKMT2, EFNB1, EFR3B, EGR1, EIF4A2, EIF4E2, ELP6, EMX1, ENTREP2, EPCAM, ERCC5, FBXW4, FBXW4P1, FEM1B, FGF2, FHOD3, FLJ42627, FOXB1, FSCN2, GABRA2, GABRA4, GABRG2,
GALNT3, GARS1, GBX1, GDNF, GFRA2, GJA3, GLRB, GNG7, GOLGA4, GOT1, GPALPP1, GPR88, GRIN2A, HACL2, HCN4, HEATR3, HECW1, HESX1, HS3ST1, HS6ST1, HTR2A, HTR4, HTR7, IBA57, ICAM3,
IDS, IDUA, IFT20, IL1R2, IL5RA, INTS14, ISOC2, JPH3, JUND, KCNG1, KCNIP1, KCNQ3, KHDC4, KIAA1654, KIF16B, KIF25-AS1, KIR3DX1, KLHL28, KLHL35, KRT33B, LARS1, LENEP, LIN28A, LLPH, LOC100505870,
LOC155060, LRRC3, LRRC40, LRRTM4, LSM7, MAP1A, MAP2K2, MAPK4, MAU2, MBD1, MED14, MEF2A, METTL8, MIA, MID2, MIP, MMP17, MPP2, MSI1, MST1L, MTNR1A, MYBBP1A, MYCNOS, MZT2A, NBR2,
NCDN, NCF1C, NDNF, NDST3, NDUFAB1, NFE2L1, NHLH1, NISCH, NLGN3, NPDC1, NPM3, NPY4R, NRIP2, NRXN1, NUP54, OCLM, OGFR, OGT, OPRK1, OSBPL7, PARVA, PCDHB13, PCDHB3, PCDHGA1, PCDHGA3,
PCDHGA8, PCNX2, PCYT1B, PDE11A, PDE7B, PEX16, PHAF1, PIGB, PLA2G6, PLXNB2, PMS2P3, PNN, POFUT2, POLH, POLR1B, POLRMT, PPARD, PPIEL, PPME1, PPP6R2, PQBP1, PRDM16, PRKAR1B, PRKCG, PRPF40A,
PRUNE1, PTMS, PUS3, RAB11B, RAB3GAP1, RAD50, RALGAPA1, RALYL, RAP1GAP, RBBP6, RBM17, RFX1, RGS12, RHOV, ROBO4, ROS1, RPA4, RPL19, RPL37A, RPS15, RREB1, RRP12, RRP9, RS1, RTEL1,
RXFP3, RXRB, SAFB2, SAMD4B, SAT1, SCAND2P, SCG5, SCIN, SCN8A, SEC63, SETBP1, SETD4, SFRP5, SH3GL3, SHH, SHISAL1, SLC16A5, SLC1A6, SLC4A3, SLC5A4, SLC9A2, SLC9A3, SLITRK2, SMCHD1, SMIM7,
SNX29, SPMAP2, SPPL2B, ST6GALNAC2, STAP2, STXBP5L, SUZ12P1, TAF6L, TARS2, TASL, TBCC, TBX2, TCFL5, TEKT2, TEX28, TLE4, TLN2, TMEM8B, TMEM94, TNKS, TNNC1, TNNT2, TOB2, TOP3B, TOX4,
TP53I11, TRABD, TRBV10-2, TRIM46, TRMT61A, TRPM2, TSNAXIP1, TSSK2, TTC21B, UGDH, VARS1, VEZT, WIZ, WRNIP1, XYLT2, ZBTB7A, ZER1, ZFP64, ZNF132, ZNF614, ZNF654, ZNF669, ZNF701, ZNF787, ZNF816

Down-regulated or lower (300):
ABCC9, ABHD3, ABITRAM, ACSL6, ADAM12, ADAMTS20, AFF4, AGBL3, AIFM1, AMOT, AP1B1, APOBR, ARL6IP4, ARSB, ASCL2, ATG14, ATMIN, ATP5MG, ATP7B, AZGP1P1, B3GNT3, BCKDHB, BMPR1B, BRS3, C2CD5,
CASP7, CASQ1, CAT, CBR1, CCDC186, CCL1, CCL25, CCND3, CCSER2, CD28, CDC25A, CDC45, CDC6, CDK13, CEBPA, CENPA, CENPM, CEP97, CHD1L, CHRNB1, CKS1B, CLK3, COX6A1, COX8A, CPT1A,
CTCF, CZIB, DALRD3, DAZAP2, DELEC1, DHFR, DHRS12, DHX8, DIMT1, DNAJC6, DOCK5, DOLK, DOT1L, DSCC1, DUSP12, E2F6, EDRF1, EIF4G3, ELL, ELL2, ELP4, EMID1, EML4, EPB41L2, EPB41L4A-DT,
ERAP1, FABP2, FAM110D, FAM114A2, FASLG, FSCN1, GABPB1, GCC1, GCFC2, GCM2, GDAP2, GLRA1, GNAI2, GNAT3, GORASP1, GOT2, GP2, GP5, GPHN, GPN1, GPR107, GSC2, GSTM1, GSTM2, GTF2F1,
GUSBP11, GYPE, H2AX, H4C1, HAUS5, HBZ, HCRTR1, HIGD1A, HMGB1, HMGN1, HNRNPA3P1, HNRNPH3, HOXD1, HSD17B11, HSPA14, HTRA2, ID2B, IDI1, IFITM3, IFNA8, IGLV6-57, IL2RB, IL36G, IL5, IMPDH1,
INPP1, INS, INSL4, INTS5, IQCK, IST1, JAKMIP2, KAT8, KAZN, KIAA0485, KIF18A, KLRD1, LILRA1, LINC00837, LOC100127886, LOC100131532, LSM12, LYZL6, M6PR, MAN1A2, MAP6D1, MAPK13, MAPK8, MASP1, MBNL1,
ME1, MFAP3, MGAT4A, MILR1, MKLN1, MMP27, MOS, MPZL1, MRPL49, MRPS28, MSH4, MTMR12, MTMR4, MTUS1, MTX2, NACA2, NCAPD3, NFKB2, NKIRAS2, NKRF, NKX6-1, NPAP1, NPAS3, NUDT1, NUP88,
OPRM1, OR2F2, OR2W1, PACS2, PCNA, PDE3A, PDSS1, PFDN1, PGRMC1, PHB1, PHF2, PHF8, PHLPP2, PKMYT1, PMF1, PMM2, POGK, POLE3, POU3F2, PPIA, PPP1R26, PRDM10, PRDM9, PREX2, PRKAA1,
PRPF18, PSMB6, PSMD7, PSME3IP1, PTER, PTGDR, PTPN14, PTPRJ, PXN, RAB2A, RAB5A, RAD21, RBL2, RBM8A, RCE1, RFC2, RHBDF2, RHD, RHOG, RNF10, RNF17, RO60, RPL39, RPLP0, RPP30,
RPS23, RRM2, RRP15, SAGE1, SAR1A, SEC14L1, SENP2, SGK2, SH3TC1, SHOC2, SKIC8, SLC19A3, SLC35D2, SLC4A10, SMARCA2, SMG7, SMIM2, SMPX, SNX6, SORT1, SPSB3, SPTA1, SQSTM1, SRF, SRSF2,
SS18L2, STAU2, TAAR3P, TACSTD2, TAP2, TAS2R16, TATDN2, TECTA, TEX13A, TFCP2L1, TFG, THPO, TIGD6, TLR3, TMBIM1, TMC6, TMCO1, TMEM109, TMEM50A, TP53I3, TP63, TPD52, TRAF3, TRAK2, TRMT13,
TRPM3, TSBP1, TSPAN8, TSPO2, TTC27, UBA2, UBE2L6, UBQLN3, UQCC1, USP14, USP27X, UTP20, UTP25, VWF, WWOX, YARS2, YIF1B, YME1L1, ZC3HAV1, ZCCHC4, ZNF180, ZNF355P, ZNF692, ZNF93, ZXDB
